Gene set: FOXA1_OE_GDS4957_144_human_LNCaP prostate cancer cells
Species: Homo sapiens
Database: Harmonizome dataset GEO Signatures of Differentially Expressed Genes for Gene Perturbations
Study: GDS4957
Link: http://www.ncbi.nlm.nih.gov/geo/query/acc.cgi?acc=GDS4957
Set type: gene perturbation
Association: gene-gene associations by differential expression of gene A following perturbation of gene B
Measurement: gene expression by microarray

Increased expression (239):
AADACP1, ABCD3, ABHD13, ABLIM2, ACTR3, ACVR1, ADAMTS1, ADCYAP1R1, ADRA1D, AHCYL2, AKAP1, AKR1A1, AKTIP, ALKBH1, ANKRD12, ANKRD29, ANXA3, APOBEC4, ARF5, ARFGAP2, ARHGEF39, ASMTL, ATL1, ATP6V1B1, B3GALNT2,
BUB1B, CALML6, CCK, CD151, CDC14C, CDC73, CELF6, CERK, CFAP52, CFAP73, CFHR4, CLPB, CNTN2, CREB3, CSNK2B, CYP4F22, EFNB2, EFNB3, EML4, ENPP1, EPN3, EPO, EPS8L2, ERG, FADS1,
FADS2, FAM117A, FAM156A, FAM178B, FAM180A, FAM218A, FAM3A, FAM47A, FGD4, FITM1, FLNA, FSTL1, FUBP3, FZD6, GAB3, GALNT10, GARIN5B, GATA2, GATAD2A, GFY, GPR176, GRAMD1B, GRB14, GRHL2, GTSF1,
GUCY1B1, H4C9, HARS2, HBA2, HCFC1, HDLBP, HEG1, HERC6, HOXC12, HSP90AB1, HSPE1, HTATSF1P2, HTR1B, HTR3B, ID3, IFNA10, IGFBP4, IL1R1, INGX, KIAA1586, KIR2DL1, KLHL1, KPNA4, KRT17, KRTAP10-7,
KRTAP21-2, LATS1, LCE1A, LCE1B, LCE2D, LINC00323, LINC00358, LINC00459, LINC00608, LIPK, LOC101927421, LRIT2, LRRN1, LYSMD1, MAF1, MAGED2, MAP1B, MAP3K14, MAP3K6, MARCHF6, MATN4, MCCC2, MEG9, MEGF9, MIR1286,
MIR1296, MIR139, MIR1468, MIR506, MIR514A2, MIR599, MIR618, MIR889, MMP3, MMS22L, MREG, MSL1, MSRB2, NAALAD2, NLK, NPIPB8, ODAD3, OLFML2B, OR4C12, P2RY8, PATE1, PATE4, PDZD8, PGBD4, PITRM1,
PLAC4, PMPCB, POGZ, POU5F2, PRELID1, PRSS16, PRUNE2, PTGDS, PWWP2A, QPRT, RANBP9, RB1CC1, RBL2, RBM6, REST, RGS21, RHOD, RHOU, RHPN2, RNF175, S100A3, SAMD4B, SAMHD1, SANBR, SARS2,
SATB2-AS1, SBDS, SERPINA3, SHC1, SLC15A3, SLC30A8, SLC35A3, SLC48A1, SLC5A5, SLC7A13, SLIT3, SMIM10, SNAPC3, SNORD113-9, SNORD2, SOX9, SP1, SPOCK2, SPTBN5, SRGAP2, SRSF4, SULT1C2, SUPT16H, SYTL2, TARP,
TBC1D4, TCAF2, TFAP2D, TGFB3, TKTL1, TMEM119, TMEM143, TMEM59, TMT1B, TNFRSF8, TOR1AIP2, TPST1, TRIM16L, TRIM54, TRIP13, TRPM7, TSC22D4, TSPAN14, TXK, TXN, TXNDC5, UCN3, UEVLD, UGT3A1, USP29,
USP9Y, VHRT, VIL1, WAPL, WFIKKN2, ZBTB45, ZDHHC4, ZNF226, ZNF311, ZNF333, ZNF574, ZNF641, ZNF713, ZNF862

Decreased expression (235):
BSPRY, ZCCHC4, TM9SF1, OR52M1, MIR670, CNP, SLC35B3, KRTAP3-1, RUNDC1, IL12RB1, MCC, LOC100134868, LRATD1, BLZF1, DDX51, SELENOI, AK5, KRTAP4-3, HPS3, MRC2, SSNA1, COMMD9, KIR2DL4, ANAPC2, LCNL1,
CROT, AFTPH, OR51F1, LGI4, HUNK, GPR139, CFAP144, AGAP2, RGS2, SNORD18A, SHROOM4, MIR1281, TLR4, DNAH9, LOC101927505, LOC729603, NAV3, SERPINB2, SPANXN1, CD1E, TNNT3, SYT1, TTTY1B, EIF2AK4, PGA5,
NTPCR, OR9K2, ATP5PO, CYRIA, MBD4, FKBP14, ZNF738, SLC38A1, RAB40AL, OR10H1, MIR660, CGB8, PCDHB15, SETD1B, POLI, MAGT1, DUSP19, USP49, RGS13, RPL23AP7, UBQLNL, MRPL17, ASCL2, LOC100130987, LBX2-AS1,
OTOP1, MRPL36, ZNF812P, MIR526A2, MIR1207, RAMP2-AS1, ZNF658B, LOC100420587, COL25A1, GNG3, OR10H4, RASA2, ENHO, RAB39A, MIR1911, CLPSL2, DIO3, GAGE12E, RBP1, KIF21B, ZBTB46, EIF4G3, B3GNT6, ITCH-IT1, GAGE5,
ADRA2B, H2AC12, TIRAP, AIP, AOC4P, ARID4A, TGFBRAP1, OPN3, DNAAF3, MIR495, SLC71A3P, ITPK1-AS1, UGT2B10, TTTY16, MIRLET7E, GLYATL3, RAB17, ODF4, GTF2A1L, IFI27, TEKT4, MIR92B, PHC1, MBLAC1, DEFB104B,
UGT1A4, CAV2, KRTAP22-2, ARRDC3-AS1, NDE1, SNAPC1, NIT1, SERPINI1, PLXNA1, IFI6, ALDH8A1, ZNF786, SLC22A14, VCX, MRRF, BTF3P11, OR10C1, NPTXR, HAUS2, LOC100134091, NLRP8, AGBL2, PDE6G, IMMP1L, LOC100190986,
SAMD8, COL1A2, NELL2, SLC45A2, S100P, TGFB2, PITX1, SNORD15B, MIR95, SPICE1, SLPI, STX19, WNT7B, NRDE2, FBXL4, H2BC1, TMEM156, FOXO3, FDFT1, FAM223B, CENPC, QTGAL, HSD17B7, ARL17B, IGF1R,
PRF1, ZNF593, STX2, DEFB123, M1AP, CIMIP2B, PDGFA, CHRNA5, SLC67A2, DENR, HID1, CD164L2, CALR3, TNFSF15, TBKBP1, CCR6, ALAD, PPIEL, SDSL, H4C3, CPSF2, CD109, IRF2BP2, KCNK16, LRRC37BP1,
HLA-DMA, WDR5, FMO9P, SRRM4, POMT1, SAMD9, SNORD83A, MCMDC2, LRRFIP1, CRIM1, MCRIP1, NACA4P, SEC22C, CCDC92, LINC00853, SLC35D3, LMOD3, RNASE10, SNORA60, ELL3, CENPO, SLC52A3, ISX, PCAT4, HTR1F,
CA9, BCRP3, PHF19, ALPP, PTS, LOC100128288, CLEC5A, ISG20L2, PCOTH, MBOAT2
